ZNF654
Homo sapiens, CM4AI KOLF21J CRISPRi Gene Perturbation Atlas, Harmonizome

Up-regulated genes (256):
TAS2R5, MINDY4B, FNDC9, FXYD6, TH, PDIA2, C18orf63, CHRD, SLC22A8, SLC17A8, C2CD5, FOLR2, OR52P1, DIPK1B, PNLDC1, SAA2, H2AC17, SSX1, TUBB1, ATN1, SLC5A8, SPATA25, FBLIM1, H2AC7, ANO1,
KLK3, EAF1, ASB5, BCL2, SPEF1, OXER1, NAT16, CCL25, MYOC, BAHCC1, HPX, TAS2R46, TRIM50, GBP4, OR9Q1, CHIT1, MYPN, GZMM, OVOL3, CSTA, LCN12, NEU4, TAPBPL, TREX2, CTTN,
PRR23A, CMTM2, CDS1, TPTE, ANXA2R, RCAN2, SPRY2, TMEM128, CFAP44, AHSG, ZNF114, TPBGL, DCAF12L2, CALHM3, ZNF506, ADAM8, PHC1, GLT6D1, MYBPHL, MAB21L3, RHCE, SNRK, WNT10B, LTA4H, BSND,
KRT80, DYNLT3, CCDC158, BMP5, FUT6, PLEKHG7, TGM3, PLA2G4E, SMPD1, RAG1, ZNF586, GGN, SP100, ETV3L, CRAMP1, CALML6, EYS, WHRN, SLC6A17, MINAR2, CLRN2, OR2V2, PLCG2, NHLH1, TMEM88,
LCN8, AMIGO2, NCAPD2, SYT13, SEPTIN4, UTS2, IL36R, PRRT4, GNAT1, NDUFAF4, TSPAN8, ZBED6, PDYN, DENND4A, MBOAT4, HRCT1, GOLGA8M, PADI6, SANBR, CLEC19A, TERB1, NACA2, C13orf46, ADCY4, WNT9B,
FLRT3, ZC4H2, LOC124903372, GPD1, FAM167B, NNMT, PRKAR2B, ELOA2, NPIPA9, GHRH, GYPB, SLC2A7, GMEB2, ARHGAP26, DSG3, LEF1, ZNF165, TMEM191B, MUC20, ZNF492, ARFIP1, HSD17B13, CDIP1, CADM2, ACTL10,
ZSCAN16, AKAP5, SLC22A16, LST1, FCN3, RSAD2, RLN2, NRK, PCDHB6, VCX3A, P2RY2, MAGEB3, HAPLN2, OR8D4, CYP2C19, COLEC10, LHFPL6, ITGA10, UBE2U, SLFN12, WDR64, COL4A2, SETX, JPH2, CBY2,
SPNS3, TMEM132A, MESP1, ELFN2, ZEB1, SLX1A, CLEC1A, PRR16, PAQR3, BDKRB2, OR1L8, TTC7B, PSME4, ADRB2, FAM240C, EMID1, GCM2, CREB3L1, HCRTR2, CLCNKA, MYF6, USH2A, BTNL8, MYH7, CRKL,
GRIN1, ZMYM1, FAM194C, LZTR1, SVOP, UBXN2B, TSHZ3, SLC4A1, ZAR1, ELL, ZPLD1, NIBAN1, PARP15, MMP20, SMC2, TMEM139, APOBEC3H, CKM, MDN1, TMEM109, EFEMP1, ABCG5, MB, CFB, LRRD1,
ERP44, IL16, ZMYND12, SEC14L3, C5orf58, TRPV6, PRRX1, CHRFAM7A, AGR2, ARRDC5, TRPV5, ACADL, RUSC2, ECM1, GSG1L2, TBX20, LRRC61, TTC27, LUC7L3, LGALS2, HSD11B1, STARD6, OR14A16, SLC5A7, MAG,
EDAR, CCDC50, GUCY2D, TMPRSS13, OR3A1, CIMIP3
